# AD-20-CH42_1uM

Organism: Homo sapiens
Source: Harmonizome dataset NIBR DRUG-seq U2OS MoA Box Gene Expression Profiles
Set type: drug perturbation
Association: gene-drug perturbation associations by differential expression of gene following drug perturbation
Measurement: gene expression by RNA-seq

Dose=1uM, 4-[3-(4-Methoxyphenyl)-5-phenyl-3,4-dihydropyrazol-2-yl]benzenesulfonamide, CDC42 Rho GTPase inhibitor targeting CDC42 (Novartis, 2950007)

Increased expression (5):
- IFI27L2 (interferon alpha inducible protein 27 like 2)
- RPL37A (ribosomal protein L37a)
- MRPL52 (mitochondrial ribosomal protein L52)
- SSR4 (signal sequence receptor subunit 4)
- PSMC3 (proteasome 26S subunit, ATPase 3)

Decreased expression (1):
- SLC29A2 (solute carrier family 29 member 2)

Link: https://pubchem.ncbi.nlm.nih.gov/compound/2950007
